Organism: Homo sapiens
Source: Harmonizome dataset NIBR DRUG-seq U2OS MoA Box Gene Expression Profiles
Set type: drug perturbation
Association: gene-drug perturbation associations by differential expression of gene following drug perturbation
Measurement: gene expression by RNA-seq

Increased expression (3):
CSDE1, IL18, ZMPSTE24

Decreased expression (3):
- ARFGAP3 (ARF GTPase activating protein 3)
- MAPRE1 (microtubule associated protein RP/EB family member 1)
- IL11RA (interleukin 11 receptor subunit alpha)

Set: AD-29-IG16_0.1uM
Dose=0.1uM, Dibenzalacetone, N-Myristoyltransferase 1 (NMT1) Inhibitors targeting NMT1 (Novartis, 640180)
Link: https://pubchem.ncbi.nlm.nih.gov/compound/640180
